# Characterization Chromatin Changes Fasting GSE72086 1

Organism: Mus musculus
Source: Enrichr library RNAseq Automatic GEO Signatures Mouse
Set type: genes differentially expressed between conditions of a GEO RNA-seq study

Up-regulated or higher (250):
Tdrkh Clic5 Lsr Steap4 Xndc1 Hes6 Tcea3 Anks4b Obscn Cyp4f14 Topbp1 Xkr9 Bcl6 Tnfaip2 Cyp51 Acat2 Degs1l S1pr5 Kntc1 Pstpip2 Comt Acaca GM10217 Ssr1 Hsd3b2
Tuba4a Frrs1 Bco2 Ptpn3 Lss Arhgap26 Aqp8 Sqle Gas2l3 Sh3pxd2b Ccl9 Dpy19l3 Ccnd1 Kifc3 GM21961 Aldh1a7 Klhdc7a Gm4956 Gstm4 Pole Amd1 S1pr1 Pklr Acly Fndc3a
Nav2 Cxadr Mmab Commd10 Tagln2 Polr3k Akr1c14 Paox Cyp2c40 Angptl8 Sgsm1 Slc36a1 Acss2 Nes Gpam Tjp3 Nup160 Acsl3 Slc10a2 Shank2 Jpt2 Pygl Dnph1 Pde5a Cyb5r3
Stxbp6 Papss1 Tuba1c Tle3 Septin11 Ank2 Dock6 Adra1b Ampd2 Clcn6 Slc44a1 Fkbp11 Cd59b Nit2 Acacb Prc1 Zfand4 Idi1 Aacs Gale Fasn Wdr76 Trmt1l Nsdhl Fam149a
Mid1 Cars1 Pkhd1l1 Ryr1 Fabp5 Ldlr Als2 Cutal Oma1 BC029214 Dynll1 Fam47e Chst3 Dhcr7 Gbp6 Tmem14a Lgr5 Per2 Cyb5b Atp8b1 Ccnd2 Pgd Bach2 Sucnr1 Poglut3
Iffo2 Cyp2c55 Ralgps1 Ube2l6 Tuba1b Mid1ip1 Adh4 Nat8f6 Ptprf Actn2 Impg2 Hmgcs1 Mcm2 Scd1 Gfod1 Erlin1 Fdft1 Ociad2 Synpo2 Tfpi2 Brip1 Primpol Cyp2u1 Adh6-ps1 Col15a1
Slc22a30 Tubb5 Gpr155 Pter Atp11a Pcsk9 Raph1 Slc30a10 Tert Ethe1 Lasp1 Ttc7 Gck Chek2 Echdc1 Hsph1 Fkbp4 Nudt7 Clic3 Mical2 Bcar3 Hsd3b3 Elovl1 Polr3g Abcb11
Akr1c20 Ifitm3 Osgin1 Sc5d Ttll12 Actb Abcb10 Tkfc Ppp1r3b Grb10 Ido2 Hmgcr Ddc Chka Dexi Dbi Rnf43 Stard4 Muc16 GM11042 Gsap Slc39a10 Svil Ikbke Mlxipl
Sdf2l1 Pdia3 Msmo1 Keg1 Cxcl1 Dnaaf9 Nat8f5 Palld Slc17a3 Ca3 Cndp2 Neurl1b D930048N14Rik Insig1 Slc41a2 Lrp2 Mvd Abca2 Srebf1 Sema3c Gbp10 Bdh2 Serpinh1 Hcn3 Erc2
Depdc7 Fmn1 Cdkl5 Cdh1 Slc22a28 Smc2 Pmvk Ern1 Ppp1r3c Mrc2 Ccdc24 Slc5a3 Wnt4 Hsd3b5 Thrsp Nid2 Pik3c2b Cyp2c70 Cmtm6 Adgrf1 Rdh11 Fdps Gcnt2 Stk38l Gask1b

Down-regulated or lower (250):
Lrrfip1 Cd163 Map1lc3b H3f3b Tat Baiap2l1 Pim3 Inca1 Pck1 Leng9 Slc35g1 Smad9 Mat1a AIM1 Cyp8b1 Ei24 Plk3 Marchf7 Acadm Pptc7 Per1 Cntrl Agpat3 Zpr1 Crat
Chchd2l2 Slc38a2 Serinc3 Junb Il6ra Dcun1d3 Tor3a Wdr45 Slc45a3 Gm15280 Ahcy Epb41 Tmed5 St3gal5 Il1r1 Rnf149 Hpd Hyal2 Eif4ebp3 Tbc1d8 Irf2bp2 Cyp3a11 Tmem87b Tdo2 Slc25a15
Wbp1l Smim13 Cyp4a10 Nfkbia Slc16a5 Slc16a10 Btg2 1810055G02Rik Klf9 Arg1 Cps1 Slc20a1 H1f0 Psmd4 Zfp36 Smim19 Gldc Aass Cpt1a Susd6 Map7 5031439G07Rik Zwint Pnpla2 Apoa5
Sesn2 Tlcd4 Hspb8 Fbxo21 Gnl2 Nop53 Trp53inp1 Gfra1 Hectd1 Fosl2 Hmox2 Pla2g12a Tmtc2 Ccl6 Tor1a Arhgef26 Slc25a25 Zc3h13 Klf11 Cdo1 Sco2 Dcaf6 Csrnp1 Fmo2 Fgf21
Serpina3n Psmd9 C9orf72 Grn Tram2 Insig2 Cebpd Brap Cln8 Rab30 Ldb1 Parp4 Cebpb Mafk Crcp Chkb Cirbp Ypel3 Atoh8 Tango2 Ctif Ifrd1 RP24-560O24.2 Prmt2ip Chpf2
Tmem120a Setdb2 Lpin1 Slc22a5 Rbm3 Nlrp12 Atg2a Hgf Dgat1 Cyp4a14 Fh1 Enc1 Bsdc1 Zbtb16 Arhgef3 Phf20l1 Retreg1 Asl Taok3 Apoa4 Ppp1r15a Golt1a Taok2 Sun2 Ppp2r2d
Gsto1 Heca Hdc Gpcpd1 Slc15a4 Rhbdd2 Cdip1 Tmem82 Irs2 Acot2 Got1 Slc25a47 Ccng2 Serinc1 Errfi1 Nnmt Plin5 Txnip Pigp Slc25a51 Fbxo31 Mfsd2a Slc27a1 Plin4 Camk2b Cep85l
Tcp11l2 Zfp746 Cyth1 Ell2 Klf15 Abcb4 Map3k5 Ehhadh Lbp Picalm Rdh16 Cyp3a13 Atl2 Sorbs3 Mylip Tacc2 Garem1 Ctsl Slc4a4 Tmem62 Grem2 Gadd45g AA986860 Bnip3l Etfrf1 4833420G17Rik
Pcx G6pc1 Nrbp2 Rhob Trib1 Bnip3 Dop1a Slc25a34 Lpin2 Lurap1l Por Arl13b Gstt2 Hsd17b10 Hmga1 Glt1d1 Chic2 Aco2 Acot12 Ip6k2 Slc25a32 Zfp612 Gpat4 Cth RP23-220F20.2
Upp2 Slc25a22 Ncoa4 Mafb Cyp4a31 Sdsl Sult1d1 Igfbp1 Abca6 Serpina3m Tymp Amigo2 Cdc40 Mknk2 Gpat3 Bag4 Aifm2 Alas1 Arel1 Jun Manea Rtf2 Arl4a

Study: GSE72086
